Gene list: L-Menthol
Species: Homo sapiens
Database: Harmonizome dataset DeepCoverMOA Drug Mechanisms of Action
Link: https://pubchem.ncbi.nlm.nih.gov/compound/16666
Set type: drug perturbation
Association: gene-small molecule associations by differential expression of gene following small molecule perturbation
Measurement: protein expression by mass spectrometry

High expression (98):
NR1D2, FN1, DOHH, NMNAT3, PEX19, HGH1, MYL3, PIP, ATP6V1F, CLTA, SPC24, RPE, NENF, ANAPC16, MCFD2, HSBP1, NUCB1, PPP1R2, MXRA7, CNTRL, PPP1R2B, BID, COA4, TIGD5, MIEN1,
MKX, MYL6, POLR2J, C2CD3, POLR2I, NDUFAB1, ZNF268, KLHL15, HEMK2, ZNF12, GON7, ZNF263, CHCHD4, DIXDC1, GATC, KIAA0825, PFDN5, SSNA1, DCTPP1, CIAO2B, CYB5A, MAP3K12, SBNO2, TAF9B, LSM3,
ASTE1, METTL26, PFDN4, FANCC, DDX3Y, TICRR, CCDC91, CALM2, RPLP1, TIMM8B, IQGAP2, SKP1, HINT1, SMAD1, DCBLD1, HSP90AB3P, PMF1, MARK4, PSRC1, ARL14EP, DIABLO, AKNA, POLQ, S100A2, CDC37L1,
PEX5, COMMD9, ATP5PF, DNAJC24, SPTB, TXN2, CCSER2, MYCBP, GINS4, UQCRH, CHST7, SS18L1, DBI, CCDC85B, ARHGEF35, ZNF100, COMMD8, SERF2, SIRPA, ASIC1, LIPE, ATXN7L2, ARMC7

Low expression (99):
SGSH, PCBD1, CD58, DDN, ZCCHC14, COX10, MKS1, LDAF1, PRG4, ARHGEF37, NIPSNAP3A, RCAN3, POFUT3, TMEM41B, CASP10, ATP6V0A1, CTHRC1, IFITM3, ZNF566, PRRG1, SERPINE1, DNAJC30, WWC2, OTC, CCDC57,
ZXDB, TEP1, DHRS13, LMLN, IGFBP5, AMACR, HNF4A, CPA4, TNFRSF1A, METTL22, TM7SF2, KLHL17, MLLT6, LETMD1, RELT, ARID3A, AASS, RHOQ, SGCE, DAP, TAB3, THSD4, UQCC2, CNNM1, TM7SF3,
XRCC5, BRD3, C4BPA, RHOD, MYADM, ARHGAP44, AMMECR1L, ENO1, TFAP2C, MPV17, MLXIPL, SNX16, GRK5, BCDIN3D, CCDC77, LPIN3, CDC42EP2, HDIP1, KIRREL1, ROGDI, C1QTNF3, ENTPD5, PCNX1, LAPTM4A, MSL2,
AP4S1, STX17, FOXM1, TSPAN15, APOBEC3G, TMEM179B, TNFRSF21, NDRG1, ABTB3, ADCK1, DZIP3, ZFP36L1, SORBS1, PRDM16, CLN3, IGFBP3, FAM124A, GSR, NHSL1, FAM171A2, AKT1S1, KCNN4, ELFN2, ING4
